Organism: Homo sapiens
Source: Harmonizome dataset Tahoe Therapeutics Tahoe 100M Perturbation Atlas
Set type: drug perturbation
Association: gene-drug perturbation associations by differential expression of gene following drug perturbation
Measurement: gene expression by RNA-seq

Increased expression (100):
- SERPINA1 (serpin family A member 1)
- C3 (complement C3)
- ERRFI1 (ERBB receptor feedback inhibitor 1)
- IGF2 (insulin like growth factor 2)
- TIMP1 (TIMP metallopeptidase inhibitor 1)
- MT2A (metallothionein 2A)
- GPC6 (glypican 6)
- FN1 (fibronectin 1)
- APOB (apolipoprotein B)
- FKBP5 (FKBP prolyl isomerase 5)
- PLCB1 (phospholipase C beta 1)
- SERPINA3 (serpin family A member 3)
- EPAS1 (endothelial PAS domain protein 1)
- HIVEP2 (HIVEP zinc finger 2)
- TNS1 (tensin 1)
- TRIO (trio Rho guanine nucleotide exchange factor)
- LRRTM4 (leucine rich repeat transmembrane neuronal 4)
- AGAP1 (ArfGAP with GTPase domain, ankyrin repeat and PH domain 1)
- GPAM (glycerol-3-phosphate acyltransferase, mitochondrial)
- NEDD4L (NEDD4 like E3 ubiquitin protein ligase)
- SRRM2 (serine/arginine repetitive matrix 2)
- MACF1 (microtubule actin crosslinking factor 1)
- RALGAPA2 (Ral GTPase activating protein catalytic subunit alpha 2)
- NCOR2 (nuclear receptor corepressor 2)
- RPL37A (ribosomal protein L37a)
- TNFAIP3 (TNF alpha induced protein 3)
- GBE1 (1,4-alpha-glucan branching enzyme 1)
- HS2ST1 (heparan sulfate 2-O-sulfotransferase 1)
- SMAD3 (SMAD family member 3)
- FGA (fibrinogen alpha chain)
- PRELID2 (PRELI domain containing 2)
- RPS12 (ribosomal protein S12)
- PDGFC (platelet derived growth factor C)
- PACSIN2 (protein kinase C and casein kinase substrate in neurons 2)
- FERMT2 (FERM domain containing kindlin 2)
- CRLS1 (cardiolipin synthase 1)
- BHLHE40 (basic helix-loop-helix family member e40)
- FLNA (filamin A)
- IL4R (interleukin 4 receptor)
- POTEF (POTE ankyrin domain family member F)
- IQSEC1 (IQ motif and Sec7 domain ArfGEF 1)
- LAMB1 (laminin subunit beta 1)
- FTH1 (ferritin heavy chain 1)
- TGFBI (transforming growth factor beta induced)
- FHIP1A (FHF complex subunit HOOK interacting protein 1A)
- TGM2 (transglutaminase 2)
- ZFP36L2 (ZFP36 like 2 zinc finger CCCH-type)
- BRD4 (bromodomain containing 4)
- ABTB3 (ankyrin repeat and BTB domain containing 3)
- ZNF292 (zinc finger protein 292)
- GSE1 (Gse1 coiled-coil protein)
- AKAP13 (A-kinase anchoring protein 13)
- ZMIZ1 (zinc finger MIZ-type containing 1)
- EIF4B (eukaryotic translation initiation factor 4B)
- SHANK2 (SH3 and multiple ankyrin repeat domains 2)
- MRTFA (myocardin related transcription factor A)
- IFNGR1 (interferon gamma receptor 1)
- PRRC2A (proline rich coiled-coil 2A)
- CAMTA1 (calmodulin binding transcription activator 1)
- TGFBR2 (transforming growth factor beta receptor 2)
- CABIN1 (calcineurin binding protein 1)
- PPARD (peroxisome proliferator activated receptor delta)
- BCL2L1 (BCL2 like 1)
- CAPZB (capping actin protein of muscle Z-line subunit beta)
- VCL (vinculin)
- EEF1A1 (eukaryotic translation elongation factor 1 alpha 1)
- GAPDH (glyceraldehyde-3-phosphate dehydrogenase)
- MED13L (mediator complex subunit 13L)
- PICALM (phosphatidylinositol binding clathrin assembly protein)
- BABAM2 (BRISC and BRCA1 A complex member 2)
- DNAH5 (dynein axonemal heavy chain 5)
- RPS17 (ribosomal protein S17)
- ADARB1 (adenosine deaminase RNA specific B1)
- TOP1 (DNA topoisomerase I)
- USP47 (ubiquitin specific peptidase 47)
- VIL1 (villin 1)
- KDM4B (lysine demethylase 4B)
- DIAPH1 (diaphanous related formin 1)
- MYH9 (myosin heavy chain 9)
- MAP4K4 (mitogen-activated protein kinase kinase kinase kinase 4)
- ABTB2 (ankyrin repeat and BTB domain containing 2)
- GALNT2 (polypeptide N-acetylgalactosaminyltransferase 2)
- LPIN2 (lipin 2)
- PCSK6 (proprotein convertase subtilisin/kexin type 6)
- ALPK2 (alpha kinase 2)
- ARHGAP9 (Rho GTPase activating protein 9)
- NCOA3 (nuclear receptor coactivator 3)
- PAWR (pro-apoptotic WT1 regulator)
- SMOC1 (SPARC related modular calcium binding 1)
- FHIT (fragile histidine triad diadenosine triphosphatase)
- FOXO3 (forkhead box O3)
- AGRN (agrin)
- HPCAL1 (hippocalcin like 1)
- SLC2A1 (solute carrier family 2 member 1)
- CHKA (choline kinase alpha)
- ERN1 (endoplasmic reticulum to nucleus signaling 1)
- A1CF (APOBEC1 complementation factor)
- MBNL3 (muscleblind like splicing regulator 3)
- ABCA1 (ATP binding cassette subfamily A member 1)
- SH3BP4 (SH3 domain binding protein 4)

Decreased expression (100):
FBF1, MAML2, EHBP1, SERPINE1, PEG3, ATP1B1, ITGA2, TMEM123, EML4, TRIM26, DST, TPT1, HSP90AB1, SCD, FRMD5, GPC3, CP, HSP90AA1, TM4SF1, HSP90B1, HSPD1, DSPP, ENO1, HSPA5, SESTD1,
DCBLD2, ACSL4, ITIH2, SLC38A1, OSBPL10, ITGB1, RERE, PLOD2, FARP1, CANX, LYZ, STAT1, FNDC3B, GCC2, RPS6, AHSG, ZBTB20, GMDS, VPS54, CNKSR3, ACSL3, CPE, HNRNPU, CFB, NHSL1,
TXNRD1, ARL6IP1, ELL2, DDX5, STAU1, PLA2G2A, KIF5B, RPS6KA3, SDC4, B2M, RASGRF2, JMJD1C, APOE, APLP2, NIPBL, TFPI, P4HA1, IER3, RPS27A, FTL, SAMD4A, TPM4, PERP, SELENOP, RAB1A,
EIF3A, TAX1BP1, AMBP, NPAS2, RNF213, PEG10, UTRN, EIF2AK2, GNAS, NKD1, MBNL2, PRAG1, ARHGAP18, PARD3, GK, PDGFB, EPS8, RBM39, CALM2, DLC1, MAN1A1, RPS24, PABPC1, MARCKS, ROCK2

Set: Budesonide_HepG2/C3A
Budesonide perturbation in HepG2/C3A cell line (Tahoe Therapeutics)
